Organism: Homo sapiens
Source: Enrichr library LINCS L1000 Chem Pert
Set type: genes differentially expressed after treatment with a drug or compound
Resource: https://clue.io/

Up-regulated or higher (150):
MTMR7, SSTR3, CTF1, SLC38A7, EDA2R, C6orf62, PRX, PEA15, RFX1, SNCA, KXD1, INPP1, PMS2P3, DCTD, APEH, ZNF586, HTRA2, C3, RFC2, DVL1, SLC27A3, CCHCR1, COL4A3, HSPH1, HDAC6,
GOLGA2, ATP6V0E1, PSMB1, NQO2, UTP14A, SLC3A2, WNT7A, EML3, ADAMTS7, ZNF443, PODXL, NSUN5P1, MELK, SRPK3, CSNK1E, AMBN, MNAT1, NCR3, CYP46A1, CA4, BSPRY, MBNL1, RFPL2, CHAF1B, GBP2,
STIMATE, FRS2, IGFBP1, FNBP1, GPATCH8, GUF1, BCL7A, CDK17, FBXW10B, HFE, SLC22A1, RIMS2, FAM168B, SMC1A, GUCY1B1, DCHS2, SRC, SIKE1, POLG2, C11orf71, NRG1, CHST3, PLXDC1, DAP, UBE3B,
DNAAF2, JUN, CD84, SLC29A1, BGN, RITA1, ASMTL, CD59, CD4, PLXNA1, TF, REG1CP, MEIS3P1, VWA7, PODNL1, GJB1, DDX10, CNTN1, PHGDH, SOD2, CCR3, DICER1, CENPC, CCDC22, CALHM2,
NREP, SOX11, REEP4, PTK2B, DCLK1, NPEPL1, DHFR, RPL18, ELP4, BCAN, ZNF10, RPA1, ANK2, DTL, AMACR, ZNF318, LAMA4, ZPBP, KLHL21, HCG4B, RGS5, MACF1, CALM1, ARHGEF2, TDRD3,
AURKA, CASP10, SERPINB13, ATG4B, HSP90B1, CYLD, NBR1, ANKRD36BP2, BID, RREB1, ELAC2, WSB2, CCL25, CACNA1B, MAP2K2, LAMA3, CNGB3, ADO, HEMK1, SPINK2, GYPA, ALX3, GOLGB1, NPBWR2, PKLR

Down-regulated or lower (83):
- ACO2 (aconitase 2)
- ADCK2 (aarF domain containing kinase 2)
- ADD3 (adducin 3)
- AGPAT1 (1-acylglycerol-3-phosphate O-acyltransferase 1)
- AICDA (activation induced cytidine deaminase)
- ALDH3B1 (aldehyde dehydrogenase 3 family member B1)
- ALPL (alkaline phosphatase, biomineralization associated)
- AP3S2 (adaptor related protein complex 3 subunit sigma 2)
- APLNR (apelin receptor)
- APMAP (adipocyte plasma membrane associated protein)
- ARHGAP19 (Rho GTPase activating protein 19)
- ATXN10 (ataxin 10)
- BIN3-IT1 (BIN3 intronic transcript 1)
- BMAL1 (basic helix-loop-helix ARNT like 1)
- BMP1 (bone morphogenetic protein 1)
- BNC2 (basonuclin zinc finger protein 2)
- CADM1 (cell adhesion molecule 1)
- CALU (calumenin)
- CAMK2G (calcium/calmodulin dependent protein kinase II gamma)
- CAPN10 (calpain 10)
- CASC3 (CASC3 exon junction complex subunit)
- CCR1 (C-C motif chemokine receptor 1)
- CD36 (CD36 molecule (CD36 blood group))
- CD40 (CD40 molecule)
- CDC14B (cell division cycle 14B)
- CDKL3 (cyclin dependent kinase like 3)
- CIZ1 (CDKN1A interacting zinc finger protein 1)
- CLIC4 (CLIC family member 4)
- CNOT4 (CCR4-NOT transcription complex subunit 4)
- COCH (cochlin)
- COX7C (cytochrome c oxidase subunit 7C)
- CPA2 (carboxypeptidase A2)
- CYLD (CYLD lysine 63 deubiquitinase)
- CYP1A1 (cytochrome P450 family 1 subfamily A member 1)
- DCAF11 (DDB1 and CUL4 associated factor 11)
- DCSTAMP (dendrocyte expressed seven transmembrane protein)
- ETHE1 (ETHE1 persulfide dioxygenase)
- FRMPD4 (FERM and PDZ domain containing 4)
- GABRR2 (gamma-aminobutyric acid type A receptor subunit rho2)
- GAPDH (glyceraldehyde-3-phosphate dehydrogenase)
- GCAT (glycine C-acetyltransferase)
- GRM5 (glutamate metabotropic receptor 5)
- GRWD1 (glutamate rich WD repeat containing 1)
- HLA-DRA (major histocompatibility complex, class II, DR alpha)
- HMGCR (3-hydroxy-3-methylglutaryl-CoA reductase)
- HS2ST1 (heparan sulfate 2-O-sulfotransferase 1)
- HSPA1A (heat shock protein family A (Hsp70) member 1A)
- IDH1 (isocitrate dehydrogenase (NADP(+)) 1)
- IGF1R (insulin like growth factor 1 receptor)
- IL12A (interleukin 12A)
- KCNAB1 (potassium voltage-gated channel subfamily A regulatory beta subunit 1)
- KDM4A (lysine demethylase 4A)
- KIFBP (kinesin family binding protein)
- LEPR (leptin receptor)
- NOP14-AS1 (NOP14 antisense RNA 1)
- NOX1 (NADPH oxidase 1)
- NOX5 (NADPH oxidase 5)
- NPR1 (natriuretic peptide receptor 1)
- NPR2 (natriuretic peptide receptor 2)
- NR3C1 (nuclear receptor subfamily 3 group C member 1)
- NR3C2 (nuclear receptor subfamily 3 group C member 2)
- NRXN2 (neurexin 2)
- NRXN3 (neurexin 3)
- PLEKHH3 (pleckstrin homology, MyTH4 and FERM domain containing H3)
- PPP4C (protein phosphatase 4 catalytic subunit)
- PPP6R1 (protein phosphatase 6 regulatory subunit 1)
- PRKX (protein kinase cAMP-dependent X-linked catalytic subunit)
- PTPN13 (protein tyrosine phosphatase non-receptor type 13)
- PXN (paxillin)
- RADX (RPA1 related single stranded DNA binding protein, X-linked)
- RIPOR1 (RHO family interacting cell polarization regulator 1)
- SPICE1 (spindle and centriole associated protein 1)
- STAMBP (STAM binding protein)
- TAPBPL (TAP binding protein like)
- TLE1 (TLE family member 1, transcriptional corepressor)
- TLE6 (TLE family member 6, subcortical maternal complex member)
- TMEM230 (transmembrane protein 230)
- TSEN2 (tRNA splicing endonuclease subunit 2)
- ZMYM2 (zinc finger MYM-type containing 2)
- ZNF768 (zinc finger protein 768)
- ZNF821 (zinc finger protein 821)
- ZSCAN18 (zinc finger and SCAN domain containing 18)
- ZSCAN2 (zinc finger and SCAN domain containing 2)

Set: CPC014 NEU 24H-BRD-U86922168-10.0
